Organism: Homo sapiens
Source: Enrichr library LINCS L1000 Chem Pert
Set type: genes differentially expressed after treatment with a drug or compound
Resource: https://clue.io/

Up-regulated or higher (55):
- ABHD4 (abhydrolase domain containing 4, N-acyl phospholipase B)
- ADH5 (alcohol dehydrogenase 5 (class III), chi polypeptide)
- AMACR (alpha-methylacyl-CoA racemase)
- ARHGAP25 (Rho GTPase activating protein 25)
- ARHGAP28 (Rho GTPase activating protein 28)
- ASRGL1 (asparaginase and isoaspartyl peptidase 1)
- ATP11B (ATPase phospholipid transporting 11B (putative))
- ATP2A3 (ATPase sarcoplasmic/endoplasmic reticulum Ca2+ transporting 3)
- BAIAP2 (BAR/IMD domain containing adaptor protein 2)
- BUB1 (BUB1 mitotic checkpoint serine/threonine kinase)
- C11orf71 (chromosome 11 open reading frame 71)
- C2CD5 (C2 calcium dependent domain containing 5)
- C5 (complement C5)
- CBLL1 (Cbl proto-oncogene like 1)
- CCDC144A (coiled-coil domain containing 144A)
- CCL17 (C-C motif chemokine ligand 17)
- CCL25 (C-C motif chemokine ligand 25)
- CHST5 (carbohydrate sulfotransferase 5)
- COLGALT2 (collagen beta(1-O)galactosyltransferase 2)
- COPZ2 (coat protein complex I subunit zeta 2)
- COTL1 (coactosin like F-actin binding protein 1)
- CREB1 (cAMP responsive element binding protein 1)
- DPF2 (double PHD fingers 2)
- DSG2 (desmoglein 2)
- EIF3A (eukaryotic translation initiation factor 3 subunit A)
- EPN2 (epsin 2)
- EPOR (erythropoietin receptor)
- FAM13B (family with sequence similarity 13 member B)
- FBLN2 (fibulin 2)
- FBN1 (fibrillin 1)
- FOXF1 (forkhead box F1)
- FUS (FUS DNA/RNA binding protein)
- GATA3 (GATA binding protein 3)
- GULP1 (GULP PTB domain containing engulfment adaptor 1)
- IFNA2 (interferon alpha 2)
- IL22RA1 (interleukin 22 receptor subunit alpha 1)
- MAIP1 (matrix AAA peptidase interacting protein 1)
- MBNL1 (muscleblind like splicing regulator 1)
- MCOLN1 (mucolipin TRP cation channel 1)
- NOTCH1 (notch receptor 1)
- NPHP4 (nephrocystin 4)
- NRXN2 (neurexin 2)
- PLS1 (plastin 1)
- POLE2 (DNA polymerase epsilon 2, accessory subunit)
- PRCP (prolylcarboxypeptidase)
- PRKAG2 (protein kinase AMP-activated non-catalytic subunit gamma 2)
- RADX (RPA1 related single stranded DNA binding protein, X-linked)
- SMNDC1 (survival motor neuron domain containing 1)
- SNCA (synuclein alpha)
- SPEN (spen family transcriptional repressor)
- SSBP2 (single stranded DNA binding protein 2)
- TPM1 (tropomyosin 1)
- TRIM13 (tripartite motif containing 13)
- ZWINT (ZW10 interacting kinetochore protein)
- ZXDB (zinc finger X-linked duplicated B)

Down-regulated or lower (22):
ACAA2, ANKRA2, ANO10, ATP2A3, ATP2B2, CD68, CDK7, CNOT4, CXCR1, DDX27, DNPH1, DPY19L2P2, GABRR2, GP2, IGF2R, KNOP1, NOSIP, PFKL, PPWD1, PUS7L, ULK2, WASHC3

Gene set: CPC004 MCF7 6H-cyclosporine-10.0
